Gene set: BRD-K14788918_-666_HEPG2_6.0_h_10.0_um
Species: Homo sapiens
Database: Harmonizome dataset LINCS L1000 CMAP Signatures of Differentially Expressed Genes for Small Molecules
Set type: small molecule perturbation
Association: gene-small molecule associations by differential expression of gene following small molecule perturbation
Measurement: gene expression by L1000 assay

Increased expression (53):
1060P11.3, ADM, AKR1C1, AZGP1, BCL6, BHLHE40, BNIP3, BNIP3L, CBFA2T3, CD300A, CHI3L1, CHIC2, CHST15, CYB561, DCN, DDIT4, DPYSL3, E2F2, EGLN3, EYA1, HILPDA, HK2, HMOX1, KDM3A, KLF10,
KLF4, LOX, LPAR1, MICAL2, MT1M, MXI1, NAMPT, NOTCH1, P4HA1, PDGFRA, PFKFB3, PLAGL1, PLOD2, PXDN, PXMP2, RIOK3, SCD, SCGB2A1, SERPINE1, SLC2A3, SLC6A8, SPAG4, SPARC, STC1, TCF4,
TM4SF1, UCHL1, VEGFA

Decreased expression (28):
- TIMM22 (translocase of inner mitochondrial membrane 22)
- TACSTD2 (tumor associated calcium signal transducer 2)
- KRT17 (keratin 17)
- SLC39A8 (solute carrier family 39 member 8)
- TIMM9 (translocase of inner mitochondrial membrane 9)
- KIF20A (kinesin family member 20A)
- DPP4 (dipeptidyl peptidase 4)
- PAX5 (paired box 5)
- CARMIL1 (capping protein regulator and myosin 1 linker 1)
- CTSG (cathepsin G)
- STAT1 (signal transducer and activator of transcription 1)
- HSPA1A (heat shock protein family A (Hsp70) member 1A)
- HLA-DQA1 (major histocompatibility complex, class II, DQ alpha 1)
- FBXO11 (F-box protein 11)
- THSD7A (thrombospondin type 1 domain containing 7A)
- PCDH7 (protocadherin 7)
- PODXL (podocalyxin like)
- CALR (calreticulin)
- PACSIN3 (protein kinase C and casein kinase substrate in neurons 3)
- RNF167 (ring finger protein 167)
- ARL6IP5 (ARF like GTPase 6 interacting protein 5)
- MCOLN1 (mucolipin TRP cation channel 1)
- PLK1 (polo like kinase 1)
- CLEC11A (C-type lectin domain containing 11A)
- DKK1 (dickkopf Wnt signaling pathway inhibitor 1)
- TPD52 (tumor protein D52)
- PLS3 (plastin 3)
- CITED2 (Cbp/p300 interacting transactivator with ED-rich tail 2)
